# CPC006 U937 6H-BRD-K94325918-10.0

Organism: Homo sapiens
Source: Enrichr library LINCS L1000 Chem Pert
Set type: genes differentially expressed after treatment with a drug or compound
Resource: https://clue.io/

Up-regulated or higher (109):
ACSL1, ACTL6B, ADAM22, ADCY2, ADH5, ADRA1A, ALDOB, AMZ2, ANP32A, AP2S1, APEH, APOC4, APOO, AQP1, ARID5B, ARMC9, ASGR1, ASGR2, ASRGL1, ATP1B2, ATP2B1, ATP6V1E1, ATXN1, ATXN10, B3GALT1,
BAIAP2, BAP1, BCR, BLK, BNC2, C11ORF48, C5, CAPG, CASP10, CCDC22, CCL25, CCL5, CCND3, CDH3, CDHR1, CEP97, CHEK1, CLDN7, CLOCK, COX16, CPNE3, CRCP, CRLF2, CRTC3, CST8,
CTBP2, CUL9, CXCL9, DBH, DMAC2L, DSG2, EGFR, EHD1, EHMT1, EIF1AX, ELAVL1, EMC7, ENDOU, ENTREP3, EPHB2, ERAP1, ERLIN1, FBXO9, FHL2, FN1, FOXC2, FTSJ1, GCFC2, GJB1, GPC1,
GRID2, GRIK1, GYS1, HDGFL3, IGHM, IL17RC, IL27RA, JPT2, KIF5C, LINC00472, MFNG, MLNR, MNAT1, PIP4K2C, PLXDC1, PLXNA1, PTK2B, PTPN1, RAB11FIP2, RFX1, SGCB, SIKE1, SLC27A3, SMC1A, SOX11,
SYK, SYNGR3, TBC1D9B, TRAM2, TRIM13, TUBB6, UBE2C, USP1, WASHC4

Down-regulated or lower (54):
ACOT7, ACOX1, ADM2, AGRN, AOX1, ARHGAP11A, ASMT, CAPN9, CCND2, CCNH, CD80, CDC14B, CDK1, COPZ1, CPE, CTDP1, CYP2E1, DFFB, DHX29, EN2, FERMT2, FXR1, GATA3, INF2, ITIH4,
KCNJ12, KCNQ1, KRT10, KRT31, LRRC41, MAN2B1, MROH9, NOTCH1, NR4A3, NR5A2, NRSN2, NRTN, PCM1, PDE4DIP, PRCP, SEC22B, SMNDC1, XBP1, ZNF783, ZNF787, ZNF79, ZNF821, ZNHIT2, ZNHIT3, ZNHIT6,
ZRSR2, ZSCAN12, ZSCAN16, ZZEF1
